Organism: Homo sapiens
Source: Enrichr library LINCS L1000 Chem Pert
Set type: genes differentially expressed after treatment with a drug or compound
Resource: https://clue.io/

Up-regulated or higher (213):
MLF1, ZMAT3, TPP1, GNAI2, SEPTIN6, KIF2C, KIF5C, ABCA3, FADS1, CYFIP2, FOXO4, PNMA1, AMDHD2, SST, MAPT, CYB5R1, PLA2G15, EMP3, FOLR1, GULP1, PEG10, HERC5, MXI1, TSPAN4, WIPI1,
STOM, TRIM2, SNN, CITED2, PCSK1N, PCDH9, EMX2, CDKN1A, NPC1, MAN2B1, MIR22HG, SPTSSA, ANK2, FBLN5, CORO1C, PNMA2, FAM117A, PPP3CA, FAM50A, PBXIP1, INSR, NOSIP, TAX1BP1, PURA, DMXL2,
TM7SF2, SLC6A8, DNAJB2, AAMDC, SKAP2, LRCH4, C1QB, FOS, TAF10, GNAS, MCOLN1, NQO2, PAPSS2, MEF2C, UCP2, TCTA, DDIT4, IFI6, CLIC5, CORO1A, UCHL1, LPCAT1, RNF114, TUBB4A, MICB,
NEAT1, PRDX1, HSPA1A, PTPN1, GDI1, HMGCS1, STAT1, EGR1, STXBP1, SOX2, FUCA1, LGMN, IER2, RAP1GAP, SERPINE2, SPINK2, ADGRE5, HLA-DQA1, CD47, NME7, FYN, COL1A1, GSTA4, INSIG1, EZR,
MT2A, IMPA2, SLC7A7, STX1A, ABCA7, TIMP1, MVP, GM2A, ARHGAP29, CD55, TCFL5, ALDOA, IDS, TXNRD1, TSPAN3, RPS6KA2, DUSP1, PSPH, ATG2A, CTSA, IDH1, MT1X, H1-2, PSAP, KIF1A,
GSTA1, SCD, RRAGD, NEU1, CPVL, RAB29, GSTP1, AOX1, GRN, FTH1, ME1, GLRX, L1CAM, FXYD2, ACLY, NCAM1, CDKN1C, GALNT10, GNS, SAT1, TUBB2B, CRIP2, RIOK3, GLS, VAMP7,
PFKM, BNIP3L, WLS, ENO2, CIB1, SERINC3, ALDOC, COL1A2, RRAS, SH3BGRL3, CDK2AP2, G6PD, SCPEP1, GRK5, VIM, CALCOCO2, AIF1, EPHX1, NR4A1, TKTL1, LIMCH1, SRGN, ENAH, IFI30, FBXO2,
RAD9A, SFTPC, ETV5, CYP17A1, FOSB, HMOX1, ACOT7, CCND3, ASMTL, ARHGEF18, CACNA2D2, GPR137B, IFT57, CASP7, ZNF281, NDNF, SLC31A2, ADA, NDRG1, PIH1D1, STAR, NPC2, ITM2C, MAGEB2, CHST12,
SQSTM1, TNS1, CHCHD7, CYB5A, RGL1, SIX1, POR, HDAC1, COXFA4L2, RHOBTB3, FLNA, AKAP12, NSMF

Down-regulated or lower (181):
ADH1C, ADI1, ALDH5A1, ANK3, ANP32B, ANXA1, AQP9, ARHGDIA, ASPN, AUTS2, AZGP1, BCHE, BCLAF1, BDH1, BIRC5, C1QBP, C2CD5, CA12, CCNA2, CCNB2, CCND2, CD200, CD34, CD36, CD58,
CDH1, CDK1, CLDN7, CPE, CRELD2, CTSK, CXCL12, CXCL14, DKK1, DPT, DST, DUT, ECPAS, EIF5, EIF5A, EPCAM, ESR1, ESRP1, FABP5, FANCL, FAP, FHL2, FKBP11, FST, FXYD3,
GABRP, GALNT3, GALNT7, GART, GATA3, GINS2, GJA1, GPX2, GRWD1, H2BC8, HDGFL3, HMGB1, HMGB2, HMMR, HPGD, HSPA8, IFI16, IFRD2, IGF1, IGFBP4, IGFBP7, IL1RN, INPP4B, IRF6, ISOC1,
KANK1, KIF11, KIF20A, KLK10, KRCC1, KRT13, KRT14, KRT15, KRT17, KRT18, KRT19, KRT23, KRT5, KRT6B, LMNB1, LTF, LXN, MAD2L1, MAFF, MANSC1, MCCC2, MCM3, MDK, MGST2, MLPH,
MREG, MRPL15, MRPS30, MSMB, MXRA5, MYB, MYC, MYO5C, MYOF, NBN, NDC80, NETO2, NMU, NPEPL1, NPY1R, NRIP1, NSMAF, P4HTM, PCBD1, PCLAF, PDLIM1, PDLIM4, PHF11, PIGB, PIP,
PLK1, PPIF, PRSS23, PTBP3, PTPRO, PTPRZ1, PXDN, PXMP2, RAB25, RGS5, S100A7, SCGB2A2, SCUBE2, SERHL2, SERPINA3, SERPINF1, SFRP1, SLC25A15, SLC27A2, SLC2A10, SLC5A6, SORBS2, SORD, SORL1, SPAG7,
SPDEF, SPON2, SPR, SREK1, SRSF7, ST14, STAT6, SUMO3, TACSTD2, TFDP1, TFF1, THBS2, TLCD3A, TM4SF1, TMPO, TOP2A, TPBG, TRAF3IP2, TRIM22, TRIM29, TSKU, TSPAN6, TWF1, UBE2C, UFC1,
XBP1, XIST, YWHAE, ZBTB38, ZFP36L2, ZWINT

Gene list: LJP008 MCF7 24H-belinostat-10
